Organism: Homo sapiens
Source: Enrichr library LINCS L1000 Chem Pert
Set type: genes differentially expressed after treatment with a drug or compound
Resource: https://clue.io/

Up-regulated or higher (119):
NEBL, STC1, HOXB6, GPNMB, ALDH5A1, SORD, WIF1, CEP70, COL6A3, CAPG, IFI6, AAMDC, ECHDC2, STK26, HSD17B4, LGMN, TUSC3, COL6A1, GUK1, GPM6A, PCOLCE2, GM2A, EXPH5, IGFBP3, PER3,
GULP1, FOSB, KIF2C, HTATIP2, SYT1, XIST, ATP2B1, SPARC, EMP1, AOC1, BSCL2, TRIB2, CCL18, HIP1, ISG15, KCNMA1, LY75, COL1A2, PDCD4, PCYOX1, TTC3, CFD, PGGHG, RCAN1, SCPEP1,
PPM1H, ASAH1, MAGEA3, GHR, LRRFIP1, MMP19, POSTN, MAGEA6, CAST, TFDP2, GALNT12, RABGAP1L, MMP12, IL2RG, FOLR1, COL5A2, EID1, MPP1, EGR1, RRAGD, PPIC, HSD11B1, PDIA3, PER2, MEIS1,
MME, ADD3, IFITM1, COL3A1, PTP4A2, MAOA, PTGS1, IL6ST, RAB25, MXI1, CD9, CPM, CTSZ, MAGEA12, ADAMTS1, MAN2B2, ARL6IP5, G0S2, ACP5, APOE, RGS10, PRAME, ARHGAP6, CTBS, CLEC7A,
AMFR, MAN2B1, IDS, MYO6, SPINT2, ADH1B, GALNT7, PLAUR, PHLDA2, VIM, LDHB, LEF1, SLC39A8, UCHL1, COL4A5, PROS1, GABARAPL1, COLEC12, SNHG32

Down-regulated or lower (104):
ABCF3, ADGRG6, ADM, ADRM1, AKR1B10, ALDH1A1, APOA1, ASS1, ATP1B1, BTBD3, CA2, CALML5, CASP7, CCNA2, CCNB2, CD24, CDC20, CDC25A, CEBPA, CEBPB, CEBPZ, CHORDC1, CLTC, CSE1L, CSTF1,
DLK1, DNAJA1, DNAJA3, DNAJB1, ERBB2, EZH2, FABP7, FOXO1, GJA1, GNAS, GRWD1, GSPT2, GSTA1, GTPBP8, H2AX, HMGCS1, HMOX1, HSPA8, HSPH1, IDI1, IGFBP4, IGKV4-1, IL32, INPP5D, JADE2,
KHDRBS3, KLK5, KRT14, KRT17, KRT23, LAMA3, LTF, LYZ, MED17, METTL3, MMP10, NFIB, NGDN, NOL11, NOP56, NRIP1, NUP62, NXN, PARP2, PCNA, PDE4B, PLK1, POLE2, POU2AF1, PPP2R3C,
PSMC6, PTPRE, PTPRZ1, RAE1, RAP1GAP2, RHOB, RNPS1, SCGB1D2, SLC38A2, SMAD1, SYNCRIP, TASOR2, TBP, TCP1, TGFBR2, TIMM9, TLE1, TM4SF1, TMEM97, TNFRSF1A, TOP2A, TUBB2A, TXLNA, TYMS, UBE3C,
USP22, USP6NL, XBP1, ZFP36L2

Gene set: LJP006 HEPG2 24H-CGP-60474-1.11
